Set: Important Sympathetic Isl1 Hypomorphic GSE93306 2
Species: Mus musculus
Database: Enrichr library RNAseq Automatic GEO Signatures Mouse
Study: GSE93306
Set type: genes differentially expressed between conditions of a GEO RNA-seq study

Up-regulated or higher (250):
Impdh2-ps, Trak2, Adarb2, Trim25, Pnma8b, Dchs2, Ooep, Slitrk1, Ahsg, Smim1, Gm14416, Gm6882, Ern2, Sgk3, Ca8, Adcy7, Agt, Aqp9, Plg, Xntrpc, Sez6l, H2-Q10, Galnt14, Rasgef1a, Tmem51,
Gm17916, Dio3, Gm1866, Scn1a, Cldn11, Pcsk6, Galnt6, Atp7a, Rcn1, Gsta3, Sfn, Krt4, Sst, Cited2, Trim21, Gstm6, Rbx1-ps, GM28372, Ephb1, Hmgn5, Duox2, Omg, Cd164l2, Rsrc1, Lamc2,
Pex5l, Lrrc4c, Egfl7, Arhgef33, Erich3, Atp2b4, Txnip, B3gat2, Smim45, Gm3002, Apoc2l, Tle1, Mpo, Mc4r, Dnaaf1, H2bc24, Gm11578, Plxna2, Pip5k1b, Zfpm2, Strip2, Itga2b, Gabrq, Grb14, Ccr4,
Fbp1, Mrap2, Kazald1, Bmp8b, Insyn2b, Cpt1a, Cntnap2, Hpcal4, Ccdc85a, Ltc4s, Krt5, Vstm2l, Cd109, G430049J08Rik, Neurl1b, AW551984, Ghrh, Mpst, Dll1, Dlk1, Rab3c, Gm14388, Ntm, Vip, Kcnj6,
Alb, Krt90, Gpr68, Zfp663, Habp2, Tmsb15b1, Trpv1, Fam3c, Nrn1, Trim29, Cast, Gm6750, Gck, Serpina6, Slc18a1, Prkce, Fabp4, Gm11281, Afp, Kcnh2, Slc7a3, Scg2, Necab2, Gm10039, 4933408J17Rik,
Fat2, Sycp2l, Sat1, Gm5576, Sigirr, Itih4, Tmie, Ttr, Snap25, Zfp1003, Asic4, Glcci1, Cobll1, Ly86, Pld5, Adgrg1, Apoa2, Bhmt, Cyria, Evpl, Serpina1a, Prokr1, Procr, Itprid2, Slc26a7,
H2az2, Negr1, Cd36, Tmeff2, Itih2, Esyt3, Slitrk4, Hmgb1-ps2, Fgg, Mdga2, Kcnk2, Gm14398, Tap2, Sphkap, Ptprt, Cyp39a1, Matn4, Rgs5, Cep44, Elfn2, Reln, Cbln2, Pparg, Tnr, Dnah1,
Tst, Lurap1l, Trim43b, Cdr1, Plac9, Camkv, Col6a5, Anks1b, Fstl5, Gm4767, Smtnl2, Gm45194, Fam81a, Gpr156, Gm14421, Tns4, Hmgcs2, Slc35f2, Ephx2, Plcb1, 1500009L16Rik, Acsbg1, Chrna4, Gm10157, Gng4,
Rimkla, Calr4, St8sia3, Rxfp3, Cngb1, Vstm2b, Ca12, Mlf1, Cd55, Apba1, Rbfox3, Fgl2, Cnr1, Gm10273, Gpihbp1, Gc, Cbln1, Man1a, Apol8, Nabp1, Csmd1, Rorc, Epha6, Gm11620, Tmem40,
Gm28635, Gm10308, Cntnap5a, Kit, Eif5al3-ps, Ppp1r17, Lrrtm3, Rpl17-ps8, Slc24a2, Kcnj9, Gask1b, Gm28053, Stat5a, Gm9847, Gem, Gpm6b, Apoa1, Shox2, GM42416, Arrdc4, Gstm7, Gm28778, Slc38a11, Gria1, Gm15421

Down-regulated or lower (250):
Gm3650, Gm1818, Ankrd34b, Gm21778, Lhx5, Fhip1a, Zfp414, Vdac3-ps1, Cyp2e1, Zfpm1, Ngfr, Fndc9, Rai2, Myrip, Gm20532, Asns, Isl1, Klhl34, Btbd18, Pdcd5-ps, Bcl11a, G6pc3, Zar1, Arhgap28, Tut1,
Zmiz1, Piwil2, Adissp, 4833420G17Rik, Frmpd1, Tmem164, Diaph2, Etv6, Aar2, Trdmt1, Pacrg, Gldc, Cd69, Ppfibp2, Chd7, Dcdc2a, Mical2, Bdnf, Adam23, Dqx1, Nhs, C1ql1, Cops7b, Slc7a5, Plekhd1,
Slc3a2, Plaa, Zmat4, Derl3, Agbl4, Clvs1, Pcbp3, Xrra1, Abca12, Tacc2, Mgat4c, Mas1, Slc35c1, Golm1, Col2a1, Epha8, Ppargc1b, Slc44a5, Th, Antxr2, Zswim4, Rpl9-ps4, Ark2c, Thoc5, Tshz3,
Gm12397, Bspry, Sertad4, Cntfr, Socs2, Rpap2, Kcnd2, Nploc4, Hs3st3b1, Pip4p2, Osbpl7, Syt17, Yy2, Nipal1, Slc25a2, Epb41l5, Idh3g, Smad9, G430095P16Rik, Nol4l, Fam174b, Ralgds, Mcf2, 3110070M22Rik, Rxfp1,
Eif4e3, Fam163a, Dis3l2, Gm13378, Prmt8, Pcdhga2, Adcy8, Hip1, Zfhx2, Ovca2, Cpm, Nudt2, Nradd, Clcn5, Ptp4a1, Elavl2, Gm8113, 1700003E16Rik, Gm10566, Rita1, Eral1, Wdr18, Rps23rg1, Ccnjl, Plscr1l1,
Pnpla3, Fut8, Rae1, Dnpep, Polr3g, Abhd17c, Gpr50, Aff3, Fat4, Man1c1, Wdr25, Gm12403, Cacna2d3, Hdac5, Slc38a4, RP23-108H19.3, 3110053B16Rik, Slc31a1, Unc5c, Zfp980, Epb41l4a, Gm9755, Naa60, Commd9, Scn10a,
Nxph1, Gm9726, Nsf, Ctdsp2-ps, Gm12537, Gbp5, Gse1, Eml4, Ddx54, Cradd, Asic3, Itpripl2, Ly6a, Mta3, Tox2, Ccdc92, Eno1b, Shisal1, Spag8, Gm20695, Elovl7, Msra, Itgbl1, Nbas, Mreg,
Polr3c, G6pdx, Etv5, H3c11, Slc10a4, Prom1, Mob3a, Kdm3a, Casp9, Gabrr2, Drgx, Pcdh15, Gm5879, Tpbg, Tmem200c, Flrt1, Isyna1, Urb2, Plcb3, Srm, Mb21d2, Gm16409, Mycn, Apod, Tmem108,
Eif1ad19, Dnal4, Phox2a, Zdhhc24, Rabif, Sipa1l2, Pmp22, Atic, Tusc1, Trim16, Gm37240, Pim2, Ubl7, Rapgef5, Snx18, Tmem267, Nyap2, Zglp1, Mapk7, Tox3, Hmgn2-ps, Tbx20, Slc52a2, Bnc1, Nhlh2,
Nell2, Bcat1, Lactb2, H3c8, Zfp580, Angptl2, Gm12543, Ell3, Lypla2, Arg1, Arhgef3, Eif2b3, Aars2, Slc18a3, Gm10420, Hyou1, RP24-531D19.1, Spata1, Got2, Gm9800, Npas2, Frmd4a, Ipo4, Lmo1, Cckbr
